# CPC006 VCAP 6H-flutamide-28.96

Organism: Homo sapiens
Source: Enrichr library LINCS L1000 Chem Pert
Set type: genes differentially expressed after treatment with a drug or compound
Resource: https://clue.io/

Up-regulated or higher (29):
- AASS (aminoadipate-semialdehyde synthase)
- ABI2 (abl interactor 2)
- ANGEL2 (angel homolog 2)
- CALU (calumenin)
- CCDC81 (coiled-coil domain containing 81)
- CFAP68 (cilia and flagella associated protein 68)
- CLOCK (clock circadian regulator)
- COPS7B (COP9 signalosome subunit 7B)
- CUL4B (cullin 4B)
- FERMT2 (FERM domain containing kindlin 2)
- HLA-DRA (major histocompatibility complex, class II, DR alpha)
- IPO7 (importin 7)
- LLPH (LLP homolog, long-term synaptic facilitation factor)
- MSX1 (msh homeobox 1)
- MTCL1 (microtubule crosslinking factor 1)
- NPEPL1 (aminopeptidase like 1)
- NPHP4 (nephrocystin 4)
- NRF1 (nuclear respiratory factor 1)
- PTK2B (protein tyrosine kinase 2 beta)
- PWP1 (PWP1 homolog, endonuclein)
- REEP5 (receptor accessory protein 5)
- RPA1 (replication protein A1)
- RREB1 (ras responsive element binding protein 1)
- SKIC2 (SKI2 subunit of superkiller complex)
- SYNRG (synergin gamma)
- WASHC3 (WASH complex subunit 3)
- ZNF365 (zinc finger protein 365)
- ZNF821 (zinc finger protein 821)
- ZNF83 (zinc finger protein 83)

Down-regulated or lower (32):
- CFAP45 (cilia and flagella associated protein 45)
- ETF1 (eukaryotic translation termination factor 1)
- BATF (basic leucine zipper ATF-like transcription factor)
- CHRDL1 (chordin like 1)
- CDK10 (cyclin dependent kinase 10)
- DENR (density regulated re-initiation and release factor)
- ARHGAP28 (Rho GTPase activating protein 28)
- CLTA (clathrin light chain A)
- CACYBP (calcyclin binding protein)
- CBFA2T2 (CBFA2/RUNX1 partner transcriptional co-repressor 2)
- CXCL10 (C-X-C motif chemokine ligand 10)
- ETS2 (ETS proto-oncogene 2, transcription factor)
- BGN (biglycan)
- SDHB (succinate dehydrogenase complex iron sulfur subunit B)
- DSG2 (desmoglein 2)
- DLGAP1 (DLG associated protein 1)
- NOTCH1 (notch receptor 1)
- DLGAP4 (DLG associated protein 4)
- CTRB2 (chymotrypsinogen B2)
- BET1 (Bet1 golgi vesicular membrane trafficking protein)
- FXYD5 (FXYD domain containing ion transport regulator 5)
- ECEL1 (endothelin converting enzyme like 1)
- XPO7 (exportin 7)
- ATP6V1E1 (ATPase H+ transporting V1 subunit E1)
- EP400 (E1A binding protein p400)
- NAXD (NAD(P)HX dehydratase)
- CA12 (carbonic anhydrase 12)
- EPPK1 (epiplakin 1)
- CLPX (caseinolytic mitochondrial matrix peptidase chaperone subunit X)
- CRISP1 (cysteine rich secretory protein 1)
- ABL1 (ABL proto-oncogene 1, non-receptor tyrosine kinase)
- HERC6 (HECT and RLD domain containing E3 ubiquitin protein ligase family member 6)
